Organism: Homo sapiens
Source: Enrichr library LINCS L1000 Chem Pert
Set type: genes differentially expressed after treatment with a drug or compound
Resource: https://clue.io/

Up-regulated or higher (59):
BRD3OS, ADCK2, PRPF4, TOR1A, NAV2, OGFRL1, KIF1C, CAPRIN1, KIF2C, COG2, HNRNPDL, APAF1, ADCY9, CCDC144A, PIGF, GFAP, ABI2, PLEKHH3, KCNQ2, COMT, DKFZP434A062, FDFT1, ELOC, DSP, CARMIL1,
ARHGEF16, ELOVL6, ASGR2, KRT31, GAPDH, KRAS, KDM4A, ATF2, PIK3R3, ZKSCAN5, FOXN3, MRPL12, FLAD1, NPHP4, DKK3, HBB, CARD10, ADAM20, APOC4, IRS4, CACNA1G, ALDH2, ELK4, ARHGEF12, PLS1,
ACOT9, AK2, ACLY, DPT, FGF21, CASKIN2, MAGI1, HHLA1, CDKN2D

Down-regulated or lower (69):
- BAG3 (BAG cochaperone 3)
- ICAM3 (intercellular adhesion molecule 3)
- HAVCR1 (hepatitis A virus cellular receptor 1)
- DSCC1 (DNA replication and sister chromatid cohesion 1)
- VIPAS39 (VPS33B interacting protein, apical-basolateral polarity regulator, spe-39 homolog)
- EDA2R (ectodysplasin A2 receptor)
- SSTR3 (somatostatin receptor 3)
- EED (embryonic ectoderm development)
- SLC3A2 (solute carrier family 3 member 2)
- RGS5 (regulator of G protein signaling 5)
- MAP3K4 (mitogen-activated protein kinase kinase kinase 4)
- AQP9 (aquaporin 9)
- BABAM2 (BRISC and BRCA1 A complex member 2)
- EID1 (EP300 interacting inhibitor of differentiation 1)
- PLXNA1 (plexin A1)
- LDAH (lipid droplet associated hydrolase)
- DMP1 (dentin matrix acidic phosphoprotein 1)
- URI1 (URI1 prefoldin like chaperone)
- CREBBP (CREB binding lysine acetyltransferase)
- DCTN3 (dynactin subunit 3)
- FBXW7 (F-box and WD repeat domain containing 7)
- GNPDA1 (glucosamine-6-phosphate deaminase 1)
- BCAT1 (branched chain amino acid transaminase 1)
- CORO1A (coronin 1A)
- AJAP1 (adherens junctions associated protein 1)
- GUF1 (GTP binding elongation factor GUF1)
- BZW1 (basic leucine zipper and W2 domains 1)
- HOXA10 (homeobox A10)
- CUL4B (cullin 4B)
- PCMT1 (protein-L-isoaspartate (D-aspartate) O-methyltransferase)
- RB1 (RB transcriptional corepressor 1)
- SEC22B (SEC22 homolog B, vesicle trafficking protein)
- ASB4 (ankyrin repeat and SOCS box containing 4)
- PRY (PTPN13 like Y-linked)
- SOX11 (SRY-box transcription factor 11)
- NCK2 (NCK adaptor protein 2)
- SLC22A1 (solute carrier family 22 member 1)
- NREP (neuronal regeneration related protein)
- PKLR (pyruvate kinase L/R)
- KHDRBS3 (KH RNA binding domain containing, signal transduction associated 3)
- CD80 (CD80 molecule)
- FN1 (fibronectin 1)
- HPRT1 (hypoxanthine phosphoribosyltransferase 1)
- DENND3 (DENN domain containing 3)
- PIK3C2B (phosphatidylinositol-4-phosphate 3-kinase catalytic subunit type 2 beta)
- CSNK1A1 (casein kinase 1 alpha 1)
- RFPL2 (ret finger protein like 2)
- FMO2 (flavin containing dimethylaniline monoxygenase 2)
- PWP1 (PWP1 homolog, endonuclein)
- PNKP (polynucleotide kinase 3'-phosphatase)
- KAT7 (lysine acetyltransferase 7)
- BSPRY (B-box and SPRY domain containing)
- CHI3L1 (chitinase 3 like 1)
- CFAP68 (cilia and flagella associated protein 68)
- ZNF586 (zinc finger protein 586)
- MRPL19 (mitochondrial ribosomal protein L19)
- NTRK2 (neurotrophic receptor tyrosine kinase 2)
- DTNA (dystrobrevin alpha)
- CR2 (complement C3d receptor 2)
- SIKE1 (suppressor of IKBKE 1)
- CXCR3 (C-X-C motif chemokine receptor 3)
- PTPRF (protein tyrosine phosphatase receptor type F)
- NIBAN1 (niban apoptosis regulator 1)
- COBLL1 (cordon-bleu WH2 repeat protein like 1)
- ATP2B3 (ATPase plasma membrane Ca2+ transporting 3)
- HUNK (hormonally up-regulated Neu-associated kinase)
- RABGAP1 (RAB GTPase activating protein 1)
- FKBP4 (FKBP prolyl isomerase 4)
- INPP1 (inositol polyphosphate-1-phosphatase)

Gene set: CPC006 LOVO 6H-pp-30-11.1
